Organism: Homo sapiens
Source: Enrichr library LINCS L1000 Chem Pert
Set type: genes differentially expressed after treatment with a drug or compound
Resource: https://clue.io/

Up-regulated or higher (82):
- HHLA1 (HHLA1 neighbor of OC90)
- RAI14 (retinoic acid induced 14)
- CAPZA2 (capping actin protein of muscle Z-line subunit alpha 2)
- NBR1 (NBR1 autophagy cargo receptor)
- KCNMA1 (potassium calcium-activated channel subfamily M alpha 1)
- ITGA6 (integrin subunit alpha 6)
- NPM1 (nucleophosmin 1)
- MEIS3P1 (Meis homeobox 3 pseudogene 1)
- PIGF (phosphatidylinositol glycan anchor biosynthesis class F)
- IL16 (interleukin 16)
- ANXA2P1 (annexin A2 pseudogene 1)
- FAM234B (family with sequence similarity 234 member B)
- XK (X-linked Kx blood group antigen, Kell and VPS13A binding protein)
- ZNF821 (zinc finger protein 821)
- CCT8 (chaperonin containing TCP1 subunit 8)
- ITSN1 (intersectin 1)
- TATDN2 (TatD DNase domain containing 2)
- ENPP1 (ectonucleotide pyrophosphatase/phosphodiesterase 1)
- TMEM230 (transmembrane protein 230)
- FGA (fibrinogen alpha chain)
- BEX4 (brain expressed X-linked 4)
- IDS (iduronate 2-sulfatase)
- HLA-DRA (major histocompatibility complex, class II, DR alpha)
- KLHL11 (kelch like family member 11)
- PRPF4 (pre-mRNA splicing tri-snRNP complex factor PRPF4)
- GJB3 (gap junction protein beta 3)
- TBC1D1 (TBC1 domain family member 1)
- TAX1BP1 (Tax1 binding protein 1)
- INTS9 (integrator complex subunit 9)
- MBNL1 (muscleblind like splicing regulator 1)
- NAXD (NAD(P)HX dehydratase)
- ITGA5 (integrin subunit alpha 5)
- CEP72 (centrosomal protein 72)
- IFNW1 (interferon omega 1)
- HAVCR1 (hepatitis A virus cellular receptor 1)
- JMJD7 (jumonji domain containing 7)
- NCR3 (natural cytotoxicity triggering receptor 3)
- ADRA1A (adrenoceptor alpha 1A)
- IL13RA1 (interleukin 13 receptor subunit alpha 1)
- AMELY (amelogenin Y-linked)
- DTNA (dystrobrevin alpha)
- DGCR6L (DiGeorge syndrome critical region gene 6 like)
- MARS1 (methionyl-tRNA synthetase 1)
- TFEB (transcription factor EB)
- BMP15 (bone morphogenetic protein 15)
- IGHM (immunoglobulin heavy constant mu)
- APMAP (adipocyte plasma membrane associated protein)
- CDC14B (cell division cycle 14B)
- WASHC3 (WASH complex subunit 3)
- PPIA (peptidylprolyl isomerase A)
- DKFZP434A062 (uncharacterized LOC26102)
- HTR2C (5-hydroxytryptamine receptor 2C)
- CACNA1D (calcium voltage-gated channel subunit alpha1 D)
- CDYL (chromodomain Y like)
- CGA (glycoprotein hormones, alpha polypeptide)
- KDM4A (lysine demethylase 4A)
- ETV2 (ETS variant transcription factor 2)
- TM4SF1 (transmembrane 4 L six family member 1)
- CAD (carbamoyl-phosphate synthetase 2, aspartate transcarbamylase, and dihydroorotase)
- HBB (hemoglobin subunit beta)
- GABBR2 (gamma-aminobutyric acid type B receptor subunit 2)
- MAP2K2 (mitogen-activated protein kinase kinase 2)
- HTR3A (5-hydroxytryptamine receptor 3A)
- ATP11B (ATPase phospholipid transporting 11B (putative))
- NFKBIB (NFKB inhibitor beta)
- UBR7 (ubiquitin protein ligase E3 component n-recognin 7)
- CCND2 (cyclin D2)
- DTX2 (deltex E3 ubiquitin ligase 2)
- DR1 (down-regulator of transcription 1)
- CNOT4 (CCR4-NOT transcription complex subunit 4)
- HTR5A (5-hydroxytryptamine receptor 5A)
- PPFIBP2 (PPFIB scaffold protein 2)
- ZNF10 (zinc finger protein 10)
- MT1G (metallothionein 1G)
- BICD2 (BICD cargo adaptor 2)
- L1CAM (L1 cell adhesion molecule)
- IL22RA1 (interleukin 22 receptor subunit alpha 1)
- ZKSCAN5 (zinc finger with KRAB and SCAN domains 5)
- ITGA2B (integrin subunit alpha 2b)
- PDE4DIP (phosphodiesterase 4D interacting protein)
- ICMT (isoprenylcysteine carboxyl methyltransferase)
- MTMR7 (myotubularin related protein 7)

Down-regulated or lower (65):
- BCL2L10 (BCL2 like 10)
- CEBPE (CCAAT enhancer binding protein epsilon)
- ASMTL-AS1 (ASMTL antisense RNA 1)
- RAB11B (RAB11B, member RAS oncogene family)
- NRCAM (neuronal cell adhesion molecule)
- ZSCAN12 (zinc finger and SCAN domain containing 12)
- SQOR (sulfide quinone oxidoreductase)
- HHEX (hematopoietically expressed homeobox)
- NALF2 (NALCN channel auxiliary factor 2)
- GRIN1 (glutamate ionotropic receptor NMDA type subunit 1)
- ARPP19 (cAMP regulated phosphoprotein 19)
- HCG4B (HLA complex group 4B)
- DLK2 (delta like non-canonical Notch ligand 2)
- HNRNPH2 (heterogeneous nuclear ribonucleoprotein H2)
- BIN1 (bridging integrator 1)
- ABCC8 (ATP binding cassette subfamily C member 8)
- DAXX (death domain associated protein)
- WDR26 (WD repeat domain 26)
- TEX41 (testis expressed 41)
- ADGRB3 (adhesion G protein-coupled receptor B3)
- BBX (BBX high mobility group box domain containing)
- ZSCAN16 (zinc finger and SCAN domain containing 16)
- CNTN2 (contactin 2)
- AKR1C1 (aldo-keto reductase family 1 member C1)
- RETREG2 (reticulophagy regulator family member 2)
- DNAJC4 (DnaJ heat shock protein family (Hsp40) member C4)
- TMEM258 (transmembrane protein 258)
- CADM4 (cell adhesion molecule 4)
- ADM (adrenomedullin)
- GRB10 (growth factor receptor bound protein 10)
- RBM6 (RNA binding motif protein 6)
- MACF1 (microtubule actin crosslinking factor 1)
- NOX1 (NADPH oxidase 1)
- AQP7 (aquaporin 7)
- MAPKAPK2 (MAPK activated protein kinase 2)
- ZNF839 (zinc finger protein 839)
- CEP170 (centrosomal protein 170)
- FOXG1 (forkhead box G1)
- TFDP1 (transcription factor Dp-1)
- CDC14B (cell division cycle 14B)
- RGS5 (regulator of G protein signaling 5)
- CIB2 (calcium and integrin binding family member 2)
- CPSF6 (cleavage and polyadenylation specific factor 6)
- AGRN (agrin)
- DDX3X (DEAD-box helicase 3 X-linked)
- TJP1 (tight junction protein 1)
- CHP2 (calcineurin like EF-hand protein 2)
- PLXNA1 (plexin A1)
- IMPG1 (interphotoreceptor matrix proteoglycan 1)
- ACBD3 (acyl-CoA binding domain containing 3)
- CDC42EP4 (CDC42 effector protein 4)
- TAF1A (TATA-box binding protein associated factor, RNA polymerase I subunit A)
- ZYX (zyxin)
- SPX (spexin hormone)
- CREBBP (CREB binding lysine acetyltransferase)
- CLPP (caseinolytic mitochondrial matrix peptidase proteolytic subunit)
- EDA2R (ectodysplasin A2 receptor)
- ZZEF1 (zinc finger ZZ-type and EF-hand domain containing 1)
- HDGFL3 (HDGF like 3)
- POLR1HASP (POLR1H antisense, pseudogene)
- RAD50 (RAD50 double strand break repair protein)
- COMT (catechol-O-methyltransferase)
- USP14 (ubiquitin specific peptidase 14)
- ACHE (acetylcholinesterase (Yt blood group))
- BFAR (bifunctional apoptosis regulator)

Gene set: CPC006 LOVO 6H-2,4-dideoxy-dc-45-a2-0.63
